Organism: Homo sapiens
Source: Harmonizome dataset Tahoe Therapeutics Tahoe 100M Perturbation Atlas
Set type: drug perturbation
Association: gene-drug perturbation associations by differential expression of gene following drug perturbation
Measurement: gene expression by RNA-seq

Increased expression (100):
HSP90B1, HSP90AB1, MYH9, EEF2, LOC112694756, AHNAK, HSP90AA1, HNRNPU, SMYD3, IGFBP3, YWHAE, NFAT5, DSCAM, HOOK2, AFF4, HNRNPH1, CEP250, ACIN1, P4HB, ANKRD28, HIVEP2, ZC3H11A, AKAP9, PKM, CTNNA1,
PABPC1, NAP1L1, AHCTF1, EEF1A1, SETD5, HSPA5, DERA, YAP1, RSRC2, FNIP1, PLEC, CUL5, YWHAZ, RPS3, NPM1, MON2, IQGAP1, ZNF292, GOLGB1, FXR1, CBFA2T2, LOC102724023, UBR4, PRRC2B, RBM39,
GBE1, PARP4, TRPC4AP, SQSTM1, ELL2, GLS2, RPS12, BIRC6, ASPH, KMT2E, ASH1L, TNIP1, SPTAN1, PPP6R3, RPL3, COG5, UBR5, ETNK1, ANKRD11, PRELID2, SOS1, CANX, CPNE1, TAF1D, SRRM2,
ERC2, ANO6, CEP290, SPTBN1, TIPARP, LRRFIP1, AP3D1, NUMA1, BIRC2, NR1D2, ESYT2, RAB10, PICALM, MCL1, RPL37A, IGF2BP3, PPP1R15A, SEPTIN9, TMEM245, GAPDH, RAD50, VPS13A, ATXN1, CCT7, CCDC91

Decreased expression (100):
- TMSB10 (thymosin beta 10)
- VIM (vimentin)
- RPL35A (ribosomal protein L35a)
- MT2A (metallothionein 2A)
- SERPINE2 (serpin family E member 2)
- POTEF (POTE ankyrin domain family member F)
- RPL9 (ribosomal protein L9)
- PTMA (prothymosin alpha)
- SEPTIN7 (septin 7)
- S100A6 (S100 calcium binding protein A6)
- HMGA2 (high mobility group AT-hook 2)
- RAI14 (retinoic acid induced 14)
- HMGB1 (high mobility group box 1)
- RPLP1 (ribosomal protein lateral stalk subunit P1)
- ANXA2 (annexin A2)
- IGF2 (insulin like growth factor 2)
- TXNIP (thioredoxin interacting protein)
- PRR16 (proline rich 16)
- RPL36 (ribosomal protein L36)
- GNAS (GNAS complex locus)
- FTH1 (ferritin heavy chain 1)
- EIF2S2 (eukaryotic translation initiation factor 2 subunit beta)
- RPS21 (ribosomal protein S21)
- LMO7 (LIM domain 7)
- LGALS1 (galectin 1)
- RPS28 (ribosomal protein S28)
- PARD3 (par-3 family cell polarity regulator)
- NALCN (sodium leak channel, non-selective)
- BTG1 (BTG anti-proliferation factor 1)
- PRSS23 (serine protease 23)
- JMJD1C (jumonji domain containing 1C)
- HILPDA (hypoxia inducible lipid droplet associated)
- CLIP1 (CAP-Gly domain containing linker protein 1)
- RPS14 (ribosomal protein S14)
- CALM1 (calmodulin 1)
- CBX3 (chromobox 3)
- SMURF2 (SMAD specific E3 ubiquitin protein ligase 2)
- BMPR2 (bone morphogenetic protein receptor type 2)
- PHLDB2 (pleckstrin homology like domain family B member 2)
- PNRC1 (proline rich nuclear receptor coactivator 1)
- DPYD (dihydropyrimidine dehydrogenase)
- RPL12 (ribosomal protein L12)
- PMAIP1 (phorbol-12-myristate-13-acetate-induced protein 1)
- IGF2BP2 (insulin like growth factor 2 mRNA binding protein 2)
- RPS8 (ribosomal protein S8)
- RBM25 (RNA binding motif protein 25)
- SMAD3 (SMAD family member 3)
- MBNL1 (muscleblind like splicing regulator 1)
- ERO1A (endoplasmic reticulum oxidoreductase 1 alpha)
- MMP24OS (MMP24 opposite strand)
- CALM2 (calmodulin 2)
- NUCKS1 (nuclear casein kinase and cyclin dependent kinase substrate 1)
- RPLP0 (ribosomal protein lateral stalk subunit P0)
- GNB1 (G protein subunit beta 1)
- PODXL (podocalyxin like)
- FUS (FUS DNA/RNA binding protein)
- ID1 (inhibitor of DNA binding 1)
- S100A9 (S100 calcium binding protein A9)
- MTHFD1L (methylenetetrahydrofolate dehydrogenase (NADP+ dependent) 1 like)
- PLOD2 (procollagen-lysine,2-oxoglutarate 5-dioxygenase 2)
- SERPINE1 (serpin family E member 1)
- BTBD9 (BTB domain containing 9)
- DDX60 (DExD/H-box helicase 60)
- CD55 (CD55 molecule (Cromer blood group))
- RABGEF1 (RAB guanine nucleotide exchange factor 1)
- ELF2 (E74 like ETS transcription factor 2)
- CEBPB (CCAAT enhancer binding protein beta)
- UQCRQ (ubiquinol-cytochrome c reductase complex III subunit VII)
- FTL (ferritin light chain)
- RPL11 (ribosomal protein L11)
- ZCRB1 (zinc finger CCHC-type and RNA binding motif containing 1)
- FMN1 (formin 1)
- SNX14 (sorting nexin 14)
- ATP5F1E (ATP synthase F1 subunit epsilon)
- CAP1 (cyclase associated actin cytoskeleton regulatory protein 1)
- HNRNPC (heterogeneous nuclear ribonucleoprotein C)
- MPHOSPH8 (M-phase phosphoprotein 8)
- ETV1 (ETS variant transcription factor 1)
- ABI1 (abl interactor 1)
- IFITM3 (interferon induced transmembrane protein 3)
- SEMA4B (semaphorin 4B)
- PTPN14 (protein tyrosine phosphatase non-receptor type 14)
- SIPA1L3 (signal induced proliferation associated 1 like 3)
- IFIT2 (interferon induced protein with tetratricopeptide repeats 2)
- PRKCA (protein kinase C alpha)
- BTN3A3 (butyrophilin subfamily 3 member A3)
- MYADM (myeloid associated differentiation marker)
- NABP1 (nucleic acid binding protein 1)
- UBE2B (ubiquitin conjugating enzyme E2 B)
- RPL27A (ribosomal protein L27a)
- EIF4A1 (eukaryotic translation initiation factor 4A1)
- BHLHE40 (basic helix-loop-helix family member e40)
- CKLF (chemokine like factor)
- SVIP (small VCP interacting protein)
- UBB (ubiquitin B)
- N4BP2L2 (NEDD4 binding protein 2 like 2)
- GADD45A (growth arrest and DNA damage inducible alpha)
- BSG (basigin (Ok blood group))
- GATAD2B (GATA zinc finger domain containing 2B)
- NPEPPS (aminopeptidase puromycin sensitive)

Set: Sonidegib_SW 1271
Sonidegib perturbation in SW 1271 cell line (Tahoe Therapeutics)
